Gene list: CDK7
Organism: Homo sapiens
Source: Harmonizome dataset LINCS L1000 CMAP CRISPR Knockout Consensus Signatures
Set type: gene perturbation
Association: gene-gene associations by differential expression of gene A following perturbation of gene B
Measurement: gene expression by L1000 assay
cyclin-dependent kinase 7. The protein encoded by this gene is a member of the cyclin-dependent protein kinase (CDK) family. CDK family members are highly similar to the gene products of Saccharomyces cerevisiae cdc28, and Schizosaccharomyces pombe cdc2, and are known to be important regulators of cell cycle progression. This protein forms a trimeric complex with cyclin H and MAT1, which functions as a Cdk-activating kinase (CAK). It is an essential component of the transcription factor TFIIH, that is involved in transcription initiation and DNA repair. This protein is thought to serve as a direct link between the regulation of transcription and the cell cycle. [provided by RefSeq, Jul 2008] (NCBI Entrez Gene Database, 1022)
Link: https://ncbi.nlm.nih.gov/gene/1022

Increased expression (249):
SFRP1, MAGEA3, MXRA5, H2BC5, MAF, IFI6, CDKN1A, MT1E, NEAT1, H2AC6, CRISPLD2, SCPEP1, SRPX, SEMA3C, PEG3, SSBP2, MT1G, PROM1, GALC, CXCL2, MT1X, SGCE, DNAJC12, ITGAV, RARRES1,
PLAT, NPIPB3, H2BC12, S100P, TSPYL5, GRB7, ARID4A, KCTD12, GULP1, IFI27, JCHAIN, QPRT, DCN, RAMP1, FXYD3, CXCL8, EPCAM, MT1F, BTG2, SFRP4, TCTA, VCL, SAMSN1, MT1H, PLXNB2,
MVP, CDH1, MT1HL1, HERPUD1, VEGFA, CD93, NT5E, IL1R1, RASSF2, NCF2, SLC7A7, RRAGD, SIK1, NID1, CHGB, C14orf132, GBP2, VNN1, POSTN, SCNN1A, ADAMTS5, CRELD2, CADM1, ZMAT3, OGN,
TP53I3, ADAM10, ANK2, CTSA, MAFB, TUBB2B, AKAP12, COG7, WDR7, ISG15, HLA-DRB1, ENAH, SLC18A1, SOBP, THBS3, C1S, LCN2, CHST15, MAP4K4, JAG1, SEPHS2, CXCL5, RFX5, DEFB1, ENTPD1,
ASCL1, RTCA, LMCD1, COL15A1, ACTA2, TFPI2, SPON2, TIPARP, PDZK1IP1, CXCL1, MKNK2, MGLL, TUBB6, MRC2, ROBO1, RAB11FIP1, CHAC1, HLA-DRA, SIRPA, MMP19, PLXNC1, POU2AF1, IGF2R, PDGFD, ALOX5,
RFTN1, PLBD1, BCL3, ISLR, BIK, CRABP1, FCGBP, IL1B, EDNRA, COL3A1, LIF, FN1, PDGFA, JUP, TADA2A, SIDT2, HMOX1, TUBB2A, THBS2, EEF1A2, RNF144A, PLIN2, ATF3, PXDN, GALNT2,
ADAMTS1, UCP2, LAMC1, S100A11, NARS1, COL6A1, SCG5, TSPAN4, CFB, ZC3H12A, NCF1C, CXCL12, MYO5A, SSPN, TFRC, XPO7, GSDME, MAB21L2, RGS16, CLDN10, TRIB2, HLA-DQA1, HSPA6, SLC30A1, GADD45A,
CYBB, SCGB2A1, GAS6, MME, SNX13, GBA1LP, IGF2BP2, HSPA1A, MINK1, H1-2, KDM5B, GABRP, UCHL1, PRSS3, PLCG2, LUM, ZNF331, HGF, NRCAM, PMEPA1, DUSP4, RCBTB2, FOSB, PDGFRL, ACKR3,
PFKFB3, ADGRL2, PDZRN3, ZFP36L1, OSR2, ADGRE5, ADAM9, MX1, SAT1, ELK3, TNFRSF10B, JAK2, PCSK5, MICAL1, PELI1, PELI2, STAB1, TIMP2, CNTN1, FAR2, CXCL13, VNN2, C5AR1, SAMD4A, IRF6,
ZFP36, SMAD2, BTBD3, PLD3, SLC19A2, GSTM3, ECM2, HSD11B2, CTSC, CTSH, ITIH5, AREG, CHSY1, KLHL21, LSP1, PADI2, LIMK2, ACP5, IFI30, NBEA, SYNM, GSR, ERP44, MAP1LC3B

Decreased expression (250):
CDK7, KIF20A, S100A2, BIRC5, AQP3, CCNA2, DCK, MAD2L1, OIP5, CXCL14, PSRC1, DLGAP5, SPINK5, CCNF, RANBP1, SPC25, LIG1, TOP2A, RNASEH2A, RPL35, NEMP1, CIT, FBXO5, ASPM, FOXG1,
DHFR, FOXM1, VCAM1, NRGN, MAP7, KRT13, CDC45, CEP55, CCL19, RPA3, EFEMP1, HMMR, DBF4, HAUS4, ENPP2, GTSE1, KIF23, SLC1A3, CENPE, TIMELESS, TTK, CCNB2, NEK2, PTTG1, CENPU,
HOPX, P3H2, LMNB1, TACC3, CD2, TNC, CDC25C, KIF14, ASF1B, RPS5, ADORA2B, FCER1A, ITGB3BP, KIF11, HP, LOX, PLK1, SPDL1, HMGB1, LMNB2, USP1, TK1, MCM3, NDC80, NEIL3,
SIRT3, USP7, PITX1, PBK, BUB1, HINT1, SRSF7, ELP1, ETNPPL, CDK1, MCM5, FGFR3, PRDX2, NCAPG2, TFR2, NUSAP1, YEATS4, GPX4, RAD23A, TROAP, UNG, GSTT1, KRT5, POLE2, CTNNAL1,
RAD51AP1, UBE2C, RPL36, H3-3B, BAZ1B, MKI67, SPRR1B, DEPDC1, NSD2, LGALS13, ENO2, TMEM243, TMPO, NPM1, GZMK, SLC30A5, MET, MAT2B, CDT1, SHMT2, EXOSC9, S100A10, FHL1, MRPS27, H2AZ1,
CDCA4, RFC4, KIF4A, POLR2D, CKAP2, IL7R, RPA2, RACGAP1, MYBL1, MOCS2, SIVA1, CDCA3, BUB3, AKAP8, CDKN3, GINS2, PIMREG, YKT6, PRIM1, SLC6A8, SERPIND1, FOXF2, NCAPH, AURKA, SUV39H1,
AURKB, STMN1, HPGD, ALDH3A1, MRPS2, TMPRSS11E, TARDBP, DDX6, UBE2S, RPL26L1, EZH2, HPR, APOA1, KIF18A, RHOA, ITGAE, SPAG5, NSA2, PXMP2, RPL35A, CCNB1, CKS2, DONSON, PRC1, FGG,
RNF130, KIF20B, PDCD2, TFAM, AUTS2, KIF18B, SLC7A11, G3BP1, SPRR3, DDX39A, PIP, IGFBP1, ATF1, MPHOSPH9, CDC23, TXNDC9, RBM14, HMGB2, PTTG3P, CLU, ABCE1, BARD1, NUP160, KCNE4, PCF11,
ZCCHC10, PAN2, ANG, MEX3D, CNOT8, CNPY3, AKR1C3, MCM10, SET, PLK4, NCAPG, TCEA2, GPR88, H2AX, FBXO11, PCP4, KRT6A, SHMT1, NDFIP1, TRIP13, HADHA, BRIX1, PFDN5, USP13, RAN,
NMT2, PTGES3, TBC1D31, SOX11, HJURP, SLC47A1, SMC1A, NMU, MIS12, KIF15, MSH6, ATP9A, GZMB, SAR1B, CASD1, PDZK1, SMC2, WASF1, RAB32, CD8A, DKK1, ASPSCR1, TEX30, CCN3, GBA3
